Phagocytosis genes in U-937
Homo sapiens, BioGRID ORCS

Authors exposed cells to cationic 1.3 um diameter magnetic iron oxide nanoparticles then used magnetic selection and sequencing to identify cells where particle uptake (phagocytosis) was affected.|gRNAs with positive combo effects are enriched in the magnetically bound fraction and represent genes that are necessary for efficient phagocytosis. gRNAs with negative combo effects are depleted in the magnetically bound fraction and represent genes that inhibit phagocytosis.

Cells: U-937 (Lymphoma Cell Line)
Setup: Timecourse, 5 Days
Phenotype: phagocytosis
Library: Bassik Human CRISPR Knockout Library (CRISPRn, knockout, Cas9)
Format: Pool, phenotype screen
Genes scored: 20504
Analysis: CasTLE
Hit criterion: Score.1 (CasTLE Score) > 21.0
Study: Haney MS (2018), PMID 30397336

Hits (85):
- NHLRC2 (NHL repeat containing 2): CasTLE Score 374
- ACTR2 (actin related protein 2): CasTLE Score 202
- NCKAP1L (NCK associated protein 1 like): CasTLE Score 154
- SUPT20H (SPT20 homolog, SAGA complex component): CasTLE Score 110
- ACTR3 (actin related protein 3): CasTLE Score 108
- ABI1 (abl interactor 1): CasTLE Score 90
- ICAM1 (intercellular adhesion molecule 1): CasTLE Score 76.3
- DOCK2 (dedicator of cytokinesis 2): CasTLE Score 75.9
- CYFIP1 (cytoplasmic FMR1 interacting protein 1): CasTLE Score 74.4
- ARPC2 (actin related protein 2/3 complex subunit 2): CasTLE Score 74.1
- ARPC4-TTLL3 (ARPC4-TTLL3 readthrough): CasTLE Score 64.2
- FLII (FLII actin remodeling protein): CasTLE Score 62.7
- ARPC4 (actin related protein 2/3 complex subunit 4): CasTLE Score 58.7
- SPPL3 (signal peptide peptidase like 3): CasTLE Score 56.3
- LCMT1 (leucine carboxyl methyltransferase 1): CasTLE Score 55.8
- RAC1 (Rac family small GTPase 1): CasTLE Score 55
- ARPC3 (actin related protein 2/3 complex subunit 3): CasTLE Score 53.8
- MAPK1 (mitogen-activated protein kinase 1): CasTLE Score 50.4
- AMBRA1 (autophagy and beclin 1 regulator 1): CasTLE Score 46.4
- MYO9B (myosin IXB): CasTLE Score 45.5
- RPL21 (ribosomal protein L21): CasTLE Score 44.8
- AIP (AHR interacting HSP90 co-chaperone): CasTLE Score 42
- KIF23 (kinesin family member 23): CasTLE Score 41.8
- OSTC (oligosaccharyltransferase complex non-catalytic subunit): CasTLE Score 41.6
- FADD (Fas associated via death domain): CasTLE Score 41.4
- ANAPC7 (anaphase promoting complex subunit 7): CasTLE Score 36.9
- JAK1 (Janus kinase 1): CasTLE Score 36.1
- WASF2 (WASP family member 2): CasTLE Score 35.9
- HDLBP (high density lipoprotein binding protein): CasTLE Score 35.9
- RRAGA (Ras related GTP binding A): CasTLE Score 35.3
- KLF6 (KLF transcription factor 6): CasTLE Score 35
- TM2D1 (TM2 domain containing 1): CasTLE Score 34.8
- EMC1 (ER membrane protein complex subunit 1): CasTLE Score 34.7
- TMEM165 (transmembrane protein 165): CasTLE Score 34.2
- BIN2 (bridging integrator 2): CasTLE Score 33.9
- MGAT1 (alpha-1,3-mannosyl-glycoprotein 2-beta-N-acetylglucosaminyltransferase): CasTLE Score 33.5
- BRK1 (BRICK1 subunit of SCAR/WAVE actin nucleating complex): CasTLE Score 33.1
- LAMTOR4 (late endosomal/lysosomal adaptor, MAPK and MTOR activator 4): CasTLE Score 31.7
- RP11-45M22.4: CasTLE Score 31.6
- TM2D2 (TM2 domain containing 2): CasTLE Score 31.4
- BRD2 (bromodomain containing 2): CasTLE Score 31.3
- USP22 (ubiquitin specific peptidase 22): CasTLE Score 30
- XPR1 (xenotropic and polytropic retrovirus receptor 1): CasTLE Score 29.8
- PTDSS1 (phosphatidylserine synthase 1): CasTLE Score 29.4
- ZNF217 (zinc finger protein 217): CasTLE Score 29.1
- LAMTOR2 (late endosomal/lysosomal adaptor, MAPK and MTOR activator 2): CasTLE Score 29.1
- PIK3R5 (phosphoinositide-3-kinase regulatory subunit 5): CasTLE Score 28.8
- ITGAL (integrin subunit alpha L): CasTLE Score 28.3
- TSC2 (TSC complex subunit 2): CasTLE Score 28
- OTUD5 (OTU deubiquitinase 5): CasTLE Score 27.7
- CDK2 (cyclin dependent kinase 2): CasTLE Score 27.7
- SPTSSA (serine palmitoyltransferase small subunit A): CasTLE Score 27.5
- TM9SF3 (transmembrane 9 superfamily member 3): CasTLE Score 27
- UBE2J1 (ubiquitin conjugating enzyme E2 J1): CasTLE Score 26.7
- ARHGDIG (Rho GDP dissociation inhibitor gamma): CasTLE Score 26.1
- LCE1A (late cornified envelope 1A): CasTLE Score 25.9
- ARSB (arylsulfatase B): CasTLE Score 25.8
- C1GALT1C1 (C1GALT1 specific chaperone 1): CasTLE Score 25
- NUP153 (nucleoporin 153): CasTLE Score 25
- UBE2D3 (ubiquitin conjugating enzyme E2 D3): CasTLE Score 24.9
- HRC (histidine rich calcium binding protein): CasTLE Score 24.6
- DOLPP1 (dolichyldiphosphatase 1): CasTLE Score 24.6
- CXCL6 (C-X-C motif chemokine ligand 6): CasTLE Score 24.6
- RCOR1 (REST corepressor 1): CasTLE Score 24.2
- MIB2 (MIB E3 ubiquitin protein ligase 2): CasTLE Score 23.9
- SPTLC2 (serine palmitoyltransferase long chain base subunit 2): CasTLE Score 23.9
- GNAI2 (G protein subunit alpha i2): CasTLE Score 23.8
- USP34 (ubiquitin specific peptidase 34): CasTLE Score 23.8
- BASP1 (brain abundant membrane attached signal protein 1): CasTLE Score 23.7
- WDR81 (WD repeat domain 81): CasTLE Score 22.8
- MAU2 (MAU2 sister chromatid cohesion factor): CasTLE Score 22.4
- ATAD2 (ATPase family AAA domain containing 2): CasTLE Score 22.1
- SF3B1 (splicing factor 3b subunit 1): CasTLE Score 21.9
- SEC62 (SEC62 preprotein translocation factor): CasTLE Score 21.8
- ZCCHC7 (zinc finger CCHC-type containing 7): CasTLE Score 21.6
- B3GNT2 (UDP-GlcNAc:betaGal beta-1,3-N-acetylglucosaminyltransferase 2): CasTLE Score 21.5
- HECTD1 (HECT domain E3 ubiquitin protein ligase 1): CasTLE Score 21.4
- B4GALT1 (beta-1,4-galactosyltransferase 1): CasTLE Score 21.4
- PSMC1 (proteasome 26S subunit, ATPase 1): CasTLE Score 21.4
- PACS2 (phosphofurin acidic cluster sorting protein 2): CasTLE Score 21.4
- PDCL (phosducin like): CasTLE Score 21.3
- OTULINL (OTU deubiquitinase with linear linkage specificity like): CasTLE Score 21.2
- MRPL18 (mitochondrial ribosomal protein L18): CasTLE Score 21.1
- BCL6 (BCL6 transcription repressor): CasTLE Score 21.1
- ALG9 (ALG9 alpha-1,2-mannosyltransferase): CasTLE Score 21.1
